Organism: Homo sapiens
Source: Harmonizome dataset Tahoe Therapeutics Tahoe 100M Perturbation Atlas
Set type: drug perturbation
Association: gene-drug perturbation associations by differential expression of gene following drug perturbation
Measurement: gene expression by RNA-seq

Increased expression (100):
VIM HSPA5 FLNA CANX HSP90AA1 ST13 NPM1 HNRNPA2B1 HSP90AB1 HNRNPA1 ANKRD1 NFE2L1 SPTBN1 PARP14 KDM3A PABPC1 HNRNPU CENPF ACTN4 GOLGB1 RPS4X RRBP1 ATF4 LMNA SERINC1
CEP250 DTX3L CHD4 SP100 NEDD4L PPP1R15A MYH9 HNRNPH1 SH3KBP1 RNF213 AHNAK EIF4G1 CALM2 TAOK1 SORT1 KLF6 BCKDHB AKAP13 OGA GNAI2 EIF1 DNAJA1 EIF2AK2 ARPC1B TM4SF1
RSL1D1 SYNE2 ANXA2 IFI16 IQGAP1 ZNF608 OS9 FAM219A IFIH1 MACF1 RPL14 TPM3 APOLD1 CTTN IFIT3 RAD21 TENM1 SPTAN1 KTN1 ADAR CALR HSPA8 HIVEP2 SFTPA2 YME1L1
PIK3R3 SOD2 RLIM UBC RPL19 SAMD9 MAFF P4HB AHNAK2 MYO9A UBR5 ANK2 CLIP1 CABIN1 CORO1C ZZZ3 RASAL2 PFKFB4 YWHAB CREBRF BOD1L1 STAU1 EMP1 SMG7 ATP2C1

Decreased expression (100):
- NRG3 (neuregulin 3)
- LSAMP (limbic system associated membrane protein)
- FN1 (fibronectin 1)
- NLGN1 (neuroligin 1)
- FRMD4A (FERM domain containing 4A)
- FMN1 (formin 1)
- SPARC (secreted protein acidic and cysteine rich)
- CHST11 (carbohydrate sulfotransferase 11)
- FNDC3B (fibronectin type III domain containing 3B)
- SERPINA3 (serpin family A member 3)
- MSI2 (musashi RNA binding protein 2)
- CADM1 (cell adhesion molecule 1)
- IL1RAP (interleukin 1 receptor accessory protein)
- FTL (ferritin light chain)
- FHIT (fragile histidine triad diadenosine triphosphatase)
- VDAC1 (voltage dependent anion channel 1)
- CXCL8 (C-X-C motif chemokine ligand 8)
- TNNC1 (troponin C1, slow skeletal and cardiac type)
- SLC39A11 (solute carrier family 39 member 11)
- WWTR1 (WW domain containing transcription regulator 1)
- CNIH3 (cornichon family AMPA receptor auxiliary protein 3)
- PHLDA1 (pleckstrin homology like domain family A member 1)
- POTEF (POTE ankyrin domain family member F)
- PPFIBP1 (PPFIB scaffold protein 1)
- ARMC9 (armadillo repeat containing 9)
- RBMS3 (RNA binding motif single stranded interacting protein 3)
- WDR45B (WD repeat domain 45B)
- UBE2E2 (ubiquitin conjugating enzyme E2 E2)
- ENO2 (enolase 2)
- KMT2E (lysine methyltransferase 2E (inactive))
- IGF2BP2 (insulin like growth factor 2 mRNA binding protein 2)
- SQSTM1 (sequestosome 1)
- LOC112694756 (uncharaterized LOC112694756)
- IMMP2L (inner mitochondrial membrane peptidase subunit 2)
- CNKSR3 (CNKSR family member 3)
- APOD (apolipoprotein D)
- MYCBP2 (MYC binding protein 2)
- GULP1 (GULP PTB domain containing engulfment adaptor 1)
- IER3 (immediate early response 3)
- KCNQ5 (potassium voltage-gated channel subfamily Q member 5)
- ZNF292 (zinc finger protein 292)
- MAML2 (mastermind like transcriptional coactivator 2)
- CALD1 (caldesmon 1)
- MMP12 (matrix metallopeptidase 12)
- ARHGAP5 (Rho GTPase activating protein 5)
- RPS12 (ribosomal protein S12)
- SERPINE2 (serpin family E member 2)
- RPL37A (ribosomal protein L37a)
- PRAME (PRAME nuclear receptor transcriptional regulator)
- EXT1 (exostosin glycosyltransferase 1)
- RERE (arginine-glutamic acid dipeptide repeats)
- HMGA1 (high mobility group AT-hook 1)
- DOCK7 (dedicator of cytokinesis 7)
- TANC2 (tetratricopeptide repeat, ankyrin repeat and coiled-coil containing 2)
- RGS5 (regulator of G protein signaling 5)
- PRKRIP1 (PRKR interacting protein 1)
- INPP5F (inositol polyphosphate-5-phosphatase F)
- ZMYND8 (zinc finger MYND-type containing 8)
- CFAP20DC (CFAP20 domain containing)
- CTSD (cathepsin D)
- THOC2 (THO complex subunit 2)
- HLA-B (major histocompatibility complex, class I, B)
- HIBADH (3-hydroxyisobutyrate dehydrogenase)
- FARP2 (FERM, ARH/RhoGEF and pleckstrin domain protein 2)
- RPL35A (ribosomal protein L35a)
- RNF19A (ring finger protein 19A, RBR E3 ubiquitin protein ligase)
- RAD51B (RAD51 paralog B)
- NF1 (neurofibromin 1)
- SRPK2 (SRSF protein kinase 2)
- WSB1 (WD repeat and SOCS box containing 1)
- CDH13 (cadherin 13)
- ANKRD28 (ankyrin repeat domain 28)
- AGAP1 (ArfGAP with GTPase domain, ankyrin repeat and PH domain 1)
- DLGAP1 (DLG associated protein 1)
- RPS14 (ribosomal protein S14)
- CCNL1 (cyclin L1)
- IGF1R (insulin like growth factor 1 receptor)
- ENO1 (enolase 1)
- GAPDH (glyceraldehyde-3-phosphate dehydrogenase)
- MKLN1 (muskelin 1)
- LITAF (lipopolysaccharide induced TNF factor)
- TMSB10 (thymosin beta 10)
- RPS29 (ribosomal protein S29)
- LEF1 (lymphoid enhancer binding factor 1)
- LINC02798 (long independently transcribed non-coding RNA 2798)
- IGF2 (insulin like growth factor 2)
- RPL9 (ribosomal protein L9)
- BABAM2 (BRISC and BRCA1 A complex member 2)
- AKT3 (AKT serine/threonine kinase 3)
- SREBF2 (sterol regulatory element binding transcription factor 2)
- RPL31 (ribosomal protein L31)
- IGFBP7 (insulin like growth factor binding protein 7)
- B2M (beta-2-microglobulin)
- SEC24A (SEC24 homolog A, COPII component)
- VMP1 (vacuole membrane protein 1)
- ARHGEF11 (Rho guanine nucleotide exchange factor 11)
- TAF15 (TATA-box binding protein associated factor 15)
- FSTL5 (follistatin like 5)
- MAML3 (mastermind like transcriptional coactivator 3)
- FOXJ3 (forkhead box J3)

Gene list: Elimusertib hydrochloride_SK-MEL-2
Elimusertib hydrochloride perturbation in SK-MEL-2 cell line (Tahoe Therapeutics)
